Organism: Homo sapiens
Source: Enrichr library LINCS L1000 Chem Pert
Set type: genes differentially expressed after treatment with a drug or compound
Resource: https://clue.io/

Up-regulated or higher (20):
ABHD2 LGI1 ADH5 ANAPC5 TRIM13 ETF1 TMEM97 KNOP1 DNPH1 ATP2B2 ALOX5AP AGL ACSF2 DPY19L2P2 CPNE6 NPBWR2 GTF3A EPS8 SLC5A6 BTBD2

Down-regulated or lower (49):
- HLA-DRA (major histocompatibility complex, class II, DR alpha)
- DTX2 (deltex E3 ubiquitin ligase 2)
- EIF1AX (eukaryotic translation initiation factor 1A X-linked)
- GABRP (gamma-aminobutyric acid type A receptor subunit pi)
- ANK2 (ankyrin 2)
- EHD1 (EH domain containing 1)
- AKR1C1 (aldo-keto reductase family 1 member C1)
- RREB1 (ras responsive element binding protein 1)
- ABHD5 (abhydrolase domain containing 5, lysophosphatidic acid acyltransferase)
- GTF2E2 (general transcription factor IIE subunit 2)
- COCH (cochlin)
- NR3C1 (nuclear receptor subfamily 3 group C member 1)
- RPA1 (replication protein A1)
- ATP6V0A1 (ATPase H+ transporting V0 subunit a1)
- ITCH (itchy E3 ubiquitin protein ligase)
- CLOCK (clock circadian regulator)
- PTGES (prostaglandin E synthase)
- ARHGAP22 (Rho GTPase activating protein 22)
- ABCA5 (ATP binding cassette subfamily A member 5)
- TMEM230 (transmembrane protein 230)
- EFCAB11 (EF-hand calcium binding domain 11)
- EPAS1 (endothelial PAS domain protein 1)
- MAP4K5 (mitogen-activated protein kinase kinase kinase kinase 5)
- ARHGAP19 (Rho GTPase activating protein 19)
- APMAP (adipocyte plasma membrane associated protein)
- ADAMTS7 (ADAM metallopeptidase with thrombospondin type 1 motif 7)
- ZNF821 (zinc finger protein 821)
- ASMT (acetylserotonin O-methyltransferase)
- CDC14B (cell division cycle 14B)
- GPAA1 (glycosylphosphatidylinositol anchor attachment 1)
- PPP1R14B (protein phosphatase 1 regulatory inhibitor subunit 14B)
- CALY (calcyon neuron specific vesicular protein)
- GYS1 (glycogen synthase 1)
- COMMD8 (COMM domain containing 8)
- CBLB (Cbl proto-oncogene B)
- BAP1 (BRCA1 associated deubiquitinase 1)
- YME1L1 (YME1 like 1 ATPase)
- ZNF862 (zinc finger protein 862)
- GOLGA1 (golgin A1)
- NPEPL1 (aminopeptidase like 1)
- ENPP1 (ectonucleotide pyrophosphatase/phosphodiesterase 1)
- REEP4 (receptor accessory protein 4)
- AKT1 (AKT serine/threonine kinase 1)
- PNOC (prepronociceptin)
- CDKN2D (cyclin dependent kinase inhibitor 2D)
- GCAT (glycine C-acetyltransferase)
- ZNF83 (zinc finger protein 83)
- WDR83OS (WD repeat domain 83 opposite strand)
- FAM184A (family with sequence similarity 184 member A)

Gene list: CPC004 HA1E 24H-dexamethasone-10.0
